Set: 28d PhB
Species: Rattus norvegicus
Database: Enrichr library TG GATES 2020
Set type: genes differentially expressed in rat or human cells and tissues after a compound
Resource: https://toxico.nibiohn.go.jp/english/

Genes (153):
Aldh1a1, Cdc50b, Scd, Aldh1a7, Slc17a3, Ifnar2, Ugt2b34, Nol3, Rab30, Id4, Tspyl4, Gsta3, Tsc22d1, Enc1, Sult2a6, Elovl5, Hibch, Mgp, Csrp1, Ugt2b34l1, Pdgfrb, Flvcr2, Acsm5, Cryab, Olr59,
Rgs5, Kcnj15, Atf5, Ugt2a1, Prtg, Il11ra1, Gchfr, Caprin2, Foxh1, Pklr, St6galnac4, Rcan2, Nampt, Slc6a6, St8sia1, Nqo1, Ccnd1, Susd2, Anxa7, Trim24, Akr1c1, GM13377, Gnmt, Lbp, Map2k6,
Ano7, Rex1bd, Igf2bp3, Cited2, Ccdc77, Sri, Steap3, Simc1, Lrp3, Cyp26a1, Atp5if1, Pnisr, Idi1, Col1a2, Glyctk, Pcolce, Phtf1, Sebox, Extl1, Phf19, Cyp17a1, Cyp2u1, Cltb, Sik2, App,
Slco1a6, Cyp2d4, Ppp1r3b, Ca2, Tkfc, Mmd2, Pla2g2d, Fgl1, Ugt2b1, Poteml2, Col6a3, Slc22a8, Nrg1, Elapor1, Usf2, Apoa4, Prr5, Ppp2r1b, Adgrv1, Fam13c, Gpt, Sigmar1, Gck, Stc1, Sds,
Grin2c, Cxcl9, Zwint, Slc43a1, Dab1, Abhd5, Mgam, Gsr, Gpx2, Grtp1, Acyp2, H1f0, Gstm3, Gstt3, Cav2, Lgsn, Spink1, Slc1a2, Tom1l2, R3hdm2, Pmepa1, Cyp51, Mtmr7, Paqr9, IRGM1,
Mrps33, Gls2, Zdhhc2, Pter, Tbc1d14, Ak4, Cidea, Snx10, Id2, Fasn, Mid1ip1, Mt2, Slc13a4, Spin2b, Hamp, Smpd3, Lox, Wfdc21, Glyatl2, Fgf1, Aldh1b1, Cyp4a8, Chmp4c, Tfrc, Ca1,
LOC501038, RT1-CE5, Serpina7
